Set: LJP005 A375 24H-NVP-AUY922-10
Species: Homo sapiens
Database: Enrichr library LINCS L1000 Chem Pert
Set type: genes differentially expressed after treatment with a drug or compound
Resource: https://clue.io/

Up-regulated or higher (102):
- DLK1 (delta like non-canonical Notch ligand 1)
- LRPPRC (leucine rich pentatricopeptide repeat containing)
- RETREG1 (reticulophagy regulator 1)
- MECOM (MDS1 and EVI1 complex locus)
- FDXR (ferredoxin reductase)
- TNNT1 (troponin T1, slow skeletal type)
- TP53 (tumor protein p53)
- GJA1 (gap junction protein alpha 1)
- TNNC1 (troponin C1, slow skeletal and cardiac type)
- TFAP2A (transcription factor AP-2 alpha)
- ATF3 (activating transcription factor 3)
- SELENBP1 (selenium binding protein 1)
- CFLAR (CASP8 and FADD like apoptosis regulator)
- SLC39A6 (solute carrier family 39 member 6)
- IFITM1 (interferon induced transmembrane protein 1)
- SAMSN1 (SAM domain, SH3 domain and nuclear localization signals 1)
- S100A8 (S100 calcium binding protein A8)
- NEU1 (neuraminidase 1)
- SNHG32 (small nucleolar RNA host gene 32)
- SCUBE2 (signal peptide, CUB domain and EGF like domain containing 2)
- RABGGTB (Rab geranylgeranyltransferase subunit beta)
- KAZN (kazrin, periplakin interacting protein)
- MXI1 (MAX interactor 1, dimerization protein)
- KIZ (kizuna centrosomal protein)
- ISYNA1 (inositol-3-phosphate synthase 1)
- CASP1 (caspase 1)
- TUSC3 (tumor suppressor candidate 3)
- DENND1B (DENN domain containing 1B)
- WARS1 (tryptophanyl-tRNA synthetase 1)
- ACSF2 (acyl-CoA synthetase family member 2)
- NUPR1 (nuclear protein 1, transcriptional regulator)
- ACKR3 (atypical chemokine receptor 3)
- OSBPL9 (oxysterol binding protein like 9)
- FAS (Fas cell surface death receptor)
- MAGED2 (MAGE family member D2)
- GSTM3 (glutathione S-transferase mu 3)
- ZMAT3 (zinc finger matrin-type 3)
- ESR1 (estrogen receptor 1)
- RABGAP1L (RAB GTPase activating protein 1 like)
- GLUL (glutamate-ammonia ligase)
- TOX (thymocyte selection associated high mobility group box)
- PTGS1 (prostaglandin-endoperoxide synthase 1)
- HSPA8 (heat shock protein family A (Hsp70) member 8)
- STAT3 (signal transducer and activator of transcription 3)
- COL4A5 (collagen type IV alpha 5 chain)
- CBLB (Cbl proto-oncogene B)
- FXR1 (FMR1 autosomal homolog 1)
- CCNG1 (cyclin G1)
- RGS2 (regulator of G protein signaling 2)
- COQ8A (coenzyme Q8A)
- TNFSF4 (TNF superfamily member 4)
- P3H2 (prolyl 3-hydroxylase 2)
- CITED2 (Cbp/p300 interacting transactivator with ED-rich tail 2)
- CYFIP2 (cytoplasmic FMR1 interacting protein 2)
- NXN (nucleoredoxin)
- CES2 (carboxylesterase 2)
- GBP2 (guanylate binding protein 2)
- FOLR1 (folate receptor alpha)
- DDB2 (damage specific DNA binding protein 2)
- ALDH1A2 (aldehyde dehydrogenase 1 family member A2)
- HSPA4L (heat shock protein family A (Hsp70) member 4 like)
- ASS1 (argininosuccinate synthase 1)
- RPS27L (ribosomal protein S27 like)
- SULT1A1 (sulfotransferase family 1A member 1)
- VAV3 (vav guanine nucleotide exchange factor 3)
- EIF1 (eukaryotic translation initiation factor 1)
- ATG14 (autophagy related 14)
- ABCG1 (ATP binding cassette subfamily G member 1)
- GDPD5 (glycerophosphodiester phosphodiesterase domain containing 5)
- GALNT11 (polypeptide N-acetylgalactosaminyltransferase 11)
- SLC2A3 (solute carrier family 2 member 3)
- CDKN1A (cyclin dependent kinase inhibitor 1A)
- RGS1 (regulator of G protein signaling 1)
- SLC39A14 (solute carrier family 39 member 14)
- N4BP2L2 (NEDD4 binding protein 2 like 2)
- CRYAB (crystallin alpha B)
- TRIM22 (tripartite motif containing 22)
- DAPK1 (death associated protein kinase 1)
- RPL31 (ribosomal protein L31)
- PTGER4 (prostaglandin E receptor 4)
- HTR2B (5-hydroxytryptamine receptor 2B)
- TTC39A (tetratricopeptide repeat domain 39A)
- CDK7 (cyclin dependent kinase 7)
- RCN1 (reticulocalbin 1)
- MAOA (monoamine oxidase A)
- GAS6 (growth arrest specific 6)
- ALCAM (activated leukocyte cell adhesion molecule)
- NOTCH1 (notch receptor 1)
- PIK3C2B (phosphatidylinositol-4-phosphate 3-kinase catalytic subunit type 2 beta)
- SELENOP (selenoprotein P)
- PDCD4 (programmed cell death 4)
- RBP1 (retinol binding protein 1)
- COBLL1 (cordon-bleu WH2 repeat protein like 1)
- SYNE2 (spectrin repeat containing nuclear envelope protein 2)
- QPRT (quinolinate phosphoribosyltransferase)
- LAPTM4B (lysosomal protein transmembrane 4 beta)
- SESN1 (sestrin 1)
- UROD (uroporphyrinogen decarboxylase)
- CBS (cystathionine beta-synthase)
- ZSCAN18 (zinc finger and SCAN domain containing 18)
- FTH1 (ferritin heavy chain 1)
- PEG3 (paternally expressed 3)

Down-regulated or lower (166):
EMP1, PHLDA1, COL6A1, CNIH3, CCNE2, TPBG, S100P, CDKN3, TIAM1, ETV5, RPP25, TSPAN8, EBP, TCN1, STK17A, MMD, HMGA1, NES, ASF1B, TFF1, NEIL3, FEN1, GAS7, DTL, TGFBI,
ASPH, PRSS3, TACC3, CCND3, CCNA2, JAG1, HJURP, CENPA, IGF2BP3, TUBB2A, CDC25A, PLAU, IGHM, WWTR1, IER2, DCBLD2, FZD7, CD24, MLLT11, EGR3, IGFBP5, DKK1, INHBA, PMP22, ANO1,
PCSK1, GEM, ACOT7, MGP, CD9, CYP1B1, MELK, ELK3, LIF, SOX9, KIF14, ADAM19, CDC25B, GNAS, CCNF, APOBEC3B, CRIP2, COL4A2, CBFB, ALDH1A3, CDCA4, TGFA, ITGA6, PPARG, PLAT,
TCL1A, NQO1, SPRY2, DUSP6, PPP3CA, HES1, OSBPL10, NPY, CDK2, CCDC85B, TPX2, H2AX, SYNM, CIT, TM4SF1, CDK1, DUSP4, MALL, COL6A2, UBE2C, CDC6, SERPINA3, TUBB4B, ICMT, LGALS3,
SLC20A1, NRN1, IGHD, SAP30, YWHAH, CDK2AP1, PDLIM5, DCK, TMEM158, NRGN, IGFBP3, TACSTD2, POSTN, NT5E, GLRX, TLR4, AURKB, CYTL1, LEF1, FGF13, SERPINB5, HLA-DMA, PTPN12, CEP55, MYBL2,
FABP5, RBMS1, FOSL1, SCML1, UBE2S, ACTN1, S100A2, MCM10, PRKCA, IER3, FXYD5, STX1A, COL9A3, FOXD1, TGFBR2, CSGALNACT1, NETO2, EFHD2, TNC, CENPU, FOXM1, RRM2, VGLL4, CST1, SPTBN1,
SMAGP, MKI67, PLPP2, NET1, AREG, PMEPA1, EREG, HMGA2, SPRY4, PHLDA2, BRCA1, ETV1, DHFR, TIPARP, CCND1, PBK
